Positive regulators of SQSTM1 in H4
Homo sapiens, BioGRID ORCS

KO of the hit genes resulted in decreased SQSTM1 expression as measured by FACs sorting of a GFP tagged SQSTM1

Cells: H4 (Glioma Cell Line)
Setup: Timecourse, 7 Days
Phenotype: protein/peptide accumulation
Library: CRISPRn (Hoffman and Nyfeler, 2016) (CRISPRn, knockout, Cas9)
Format: Pool, phenotype screen
Genes scored: 18007
Analysis: Log2 Fold Change (L2FC)
Hit criterion: Score.1 (Log2FC) >= 1.35
Study: DeJesus R (2016), PMID 27351204

Hits (102):
- MED19 (mediator complex subunit 19): Log2FC 3.01
- MED12 (mediator complex subunit 12): Log2FC 2.66
- STAU1 (staufen double-stranded RNA binding protein 1): Log2FC 2.41
- SMARCB1 (SWI/SNF related BAF chromatin remodeling complex subunit B1): Log2FC 2.29
- AMBRA1 (autophagy and beclin 1 regulator 1): Log2FC 2.22
- RPP21 (ribonuclease P subunit p21): Log2FC 2.19
- THG1L (tRNA-histidine guanylyltransferase 1 like): Log2FC 2.18
- MED10 (mediator complex subunit 10): Log2FC 2.14
- RHEB (Ras homolog, mTORC1 binding): Log2FC 2.06
- MTOR (mechanistic target of rapamycin kinase): Log2FC 2.04
- RPTOR (regulatory associated protein of MTOR complex 1): Log2FC 2
- RAB5C (RAB5C, member RAS oncogene family): Log2FC 1.99
- TRIAP1 (TP53 regulated inhibitor of apoptosis 1): Log2FC 1.99
- CCNC (cyclin C): Log2FC 1.97
- DYRK1A (dual specificity tyrosine phosphorylation regulated kinase 1A): Log2FC 1.88
- EIF1 (eukaryotic translation initiation factor 1): Log2FC 1.88
- NDOR1 (NADPH dependent diflavin oxidoreductase 1): Log2FC 1.86
- CDC42 (cell division cycle 42): Log2FC 1.86
- TFAP4 (transcription factor AP-4): Log2FC 1.86
- MED24 (mediator complex subunit 24): Log2FC 1.84
- OSGEP (O-sialoglycoprotein endopeptidase): Log2FC 1.83
- CTU2 (cytosolic thiouridylase subunit 2): Log2FC 1.83
- MED1 (mediator complex subunit 1): Log2FC 1.82
- SMARCA4 (SWI/SNF related BAF chromatin remodeling complex subunit ATPase 4): Log2FC 1.81
- PGGT1B (protein geranylgeranyltransferase type I subunit beta): Log2FC 1.76
- EIF4E2 (eukaryotic translation initiation factor 4E family member 2): Log2FC 1.74
- TOMM20 (translocase of outer mitochondrial membrane 20): Log2FC 1.74
- FERMT2 (FERM domain containing kindlin 2): Log2FC 1.72
- GMPPB (GDP-mannose pyrophosphorylase B): Log2FC 1.71
- GTF2H3 (general transcription factor IIH subunit 3): Log2FC 1.7
- CSNK2A1 (casein kinase 2 alpha 1): Log2FC 1.69
- AP2M1 (adaptor related protein complex 2 subunit mu 1): Log2FC 1.69
- TRNT1 (tRNA nucleotidyl transferase 1): Log2FC 1.69
- TOMM40 (translocase of outer mitochondrial membrane 40): Log2FC 1.68
- OTUD5 (OTU deubiquitinase 5): Log2FC 1.68
- FOXK1 (forkhead box K1): Log2FC 1.66
- HYPK (huntingtin interacting protein K): Log2FC 1.65
- CSNK2B (casein kinase 2 beta): Log2FC 1.65
- TFRC (transferrin receptor): Log2FC 1.65
- PDCL (phosducin like): Log2FC 1.64
- THOC2 (THO complex subunit 2): Log2FC 1.63
- MOCS3 (molybdenum cofactor synthesis 3): Log2FC 1.62
- ITGAV (integrin subunit alpha V): Log2FC 1.62
- DPAGT1 (dolichyl-phosphate N-acetylglucosaminephosphotransferase 1): Log2FC 1.61
- GNAS (GNAS complex locus): Log2FC 1.61
- GTF2H4 (general transcription factor IIH subunit 4): Log2FC 1.61
- IREB2 (iron responsive element binding protein 2): Log2FC 1.61
- URM1 (ubiquitin related modifier 1): Log2FC 1.6
- EIF1AX (eukaryotic translation initiation factor 1A X-linked): Log2FC 1.59
- GSPT1 (G1 to S phase transition 1): Log2FC 1.58
- LEO1 (LEO1 component of Paf1/RNA polymerase II complex): Log2FC 1.58
- UBR5 (ubiquitin protein ligase E3 component n-recognin 5): Log2FC 1.58
- MLST8 (MTOR associated protein MLST8): Log2FC 1.57
- SRF (serum response factor): Log2FC 1.56
- SMARCE1 (SWI/SNF related BAF chromatin remodeling complex subunit E1): Log2FC 1.56
- PPP1R11 (protein phosphatase 1 regulatory inhibitor subunit 11): Log2FC 1.56
- PRELID1 (PRELI domain containing 1): Log2FC 1.55
- SAMM50 (SAMM50 sorting and assembly machinery component): Log2FC 1.54
- ZPR1 (ZPR1 zinc finger): Log2FC 1.53
- SARS1 (seryl-tRNA synthetase 1): Log2FC 1.51
- ALG1 (ALG1 chitobiosyldiphosphodolichol beta-mannosyltransferase): Log2FC 1.51
- PKNOX1 (PBX/knotted 1 homeobox 1): Log2FC 1.5
- ACTR3 (actin related protein 3): Log2FC 1.5
- MED18 (mediator complex subunit 18): Log2FC 1.5
- DNAJC3 (DnaJ heat shock protein family (Hsp40) member C3): Log2FC 1.49
- GLRX3 (glutaredoxin 3): Log2FC 1.49
- ELP5 (elongator acetyltransferase complex subunit 5): Log2FC 1.48
- ALG14 (ALG14 UDP-N-acetylglucosaminyltransferase subunit): Log2FC 1.48
- PPP1R2 (protein phosphatase 1 regulatory inhibitor subunit 2): Log2FC 1.48
- GTF2H2 (general transcription factor IIH subunit 2): Log2FC 1.47
- GTF2H2C (GTF2H2 family member C): Log2FC 1.47
- DCAF7 (DDB1 and CUL4 associated factor 7): Log2FC 1.47
- SERGEF (secretion regulating guanine nucleotide exchange factor): Log2FC 1.47
- TIMM13 (translocase of inner mitochondrial membrane 13): Log2FC 1.46
- CASC3 (CASC3 exon junction complex subunit): Log2FC 1.46
- MTRR (5-methyltetrahydrofolate-homocysteine methyltransferase reductase): Log2FC 1.45
- DGCR8 (DGCR8 microprocessor complex subunit): Log2FC 1.45
- THOC1 (THO complex subunit 1): Log2FC 1.45
- DNM2 (dynamin 2): Log2FC 1.44
- AFG3L2 (AFG3 like matrix AAA peptidase subunit 2): Log2FC 1.44
- INO80E (INO80 complex subunit E): Log2FC 1.42
- ALG2 (ALG2 alpha-1,3/1,6-mannosyltransferase): Log2FC 1.42
- AGO2 (argonaute RISC catalytic component 2): Log2FC 1.42
- ALG13 (ALG13 UDP-N-acetylglucosaminyltransferase subunit): Log2FC 1.42
- UVRAG (UV radiation resistance associated): Log2FC 1.41
- UCHL5 (ubiquitin C-terminal hydrolase L5): Log2FC 1.41
- CPSF4 (cleavage and polyadenylation specific factor 4): Log2FC 1.41
- MED15 (mediator complex subunit 15): Log2FC 1.4
- SLTM (SAFB like transcription modulator): Log2FC 1.4
- FCHO2 (FCH and mu domain containing endocytic adaptor 2): Log2FC 1.4
- EMC3 (ER membrane protein complex subunit 3): Log2FC 1.39
- RAC1 (Rac family small GTPase 1): Log2FC 1.39
- ACTB (actin beta): Log2FC 1.39
- RICTOR (RPTOR independent companion of MTOR complex 2): Log2FC 1.38
- MCTS1 (MCTS1 re-initiation and release factor): Log2FC 1.38
- TRIM28 (tripartite motif containing 28): Log2FC 1.38
- ELOA (elongin A): Log2FC 1.38
- KMT2A (lysine methyltransferase 2A): Log2FC 1.37
- TOX4 (TOX high mobility group box family member 4): Log2FC 1.37
- CTU1 (cytosolic thiouridylase subunit 1): Log2FC 1.35
- DENR (density regulated re-initiation and release factor): Log2FC 1.35
- NUBP2 (NUBP iron-sulfur cluster assembly factor 2, cytosolic): Log2FC 1.35
